# LJP006 MCF10A 24H-HG-6-64-01-10

Organism: Homo sapiens
Source: Enrichr library LINCS L1000 Chem Pert
Set type: genes differentially expressed after treatment with a drug or compound
Resource: https://clue.io/

Up-regulated or higher (139):
GDF15 SERPINF1 CEP57 DHCR7 ACAT2 DEFB1 H2AC6 SOD2 PSAP FADS2 LDLR RGS2 PEG10 YPEL5 SQLE ARMCX1 RABAC1 CFB BHLHE41 TRPS1 FADS1 SCD IFNGR1 TM7SF2 PLCB1
CCNG2 GULP1 GLUL LAMP2 EPHX1 HLA-E STAB1 H2BC5 RNASE1 WDR45 PHYH RASGRP1 ZNF331 PHGDH G6PD PROM1 CD163 ADGRG1 FAM117A SLC1A1 SQSTM1 SCYL3 PAN2 TRIB3 IDH1
CRABP2 IFITM1 GLRX NOX4 NEU1 CBS RORA SH3BP5 DMXL2 DDX3Y FDFT1 NFIL3 GM2A CHAC1 LPAR6 RTN3 VCAN TSKU HMGCS1 CLEC7A PDGFRA MMP7 MS4A4A NNMT ORAI3
F13A1 NMU DCN WIPI1 ST6GAL1 TMEM135 SULF1 TSC22D3 PNRC1 ATF4 PYCARD CFD HMOX1 QPRT SLC7A7 WBP2 KLHL24 ALDOC SPON2 NCF2 PIK3C2B SLC67A1 CD14 CPE RNASE6
CDK5RAP3 SCPEP1 BLVRB MSMO1 ANXA4 DNAJB2 P4HTM PLSCR1 CTSD PRUNE2 DPT GSE1 CEP70 TIMP2 FTH1 THEMIS2 BPTF FBLN1 HMGCR WNK1 H2BC12 ASPN DHCR24 GPNMB PROS1
OPLAH BNIP3L SC5D DDX17 NUPR1 GAS1 ASNS ZNF277 TPP1 RARRES2 SLC2A3 APOD SFXN3 VAT1

Down-regulated or lower (138):
- ADRB2 (adrenoceptor beta 2)
- AK1 (adenylate kinase 1)
- AKAP12 (A-kinase anchoring protein 12)
- ALDH1A3 (aldehyde dehydrogenase 1 family member A3)
- ANP32B (acidic nuclear phosphoprotein 32 family member B)
- ARPC5L (actin related protein 2/3 complex subunit 5 like)
- ASF1B (anti-silencing function 1B histone chaperone)
- AURKA (aurora kinase A)
- AURKB (aurora kinase B)
- BAZ1A (bromodomain adjacent to zinc finger domain 1A)
- BIRC5 (baculoviral IAP repeat containing 5)
- BRCA1 (BRCA1 DNA repair associated)
- BUB1 (BUB1 mitotic checkpoint serine/threonine kinase)
- CCN1 (cellular communication network factor 1)
- CCNA2 (cyclin A2)
- CCND1 (cyclin D1)
- CCNF (cyclin F)
- CDC20 (cell division cycle 20)
- CDC25A (cell division cycle 25A)
- CDC6 (cell division cycle 6)
- CDK1 (cyclin dependent kinase 1)
- CDK2 (cyclin dependent kinase 2)
- CEACAM1 (CEA cell adhesion molecule 1)
- CENPU (centromere protein U)
- CEP55 (centrosomal protein 55)
- CHMP6 (charged multivesicular body protein 6)
- CKS2 (CDC28 protein kinase regulatory subunit 2)
- COTL1 (coactosin like F-actin binding protein 1)
- CSE1L (chromosome segregation 1 like)
- CXCL8 (C-X-C motif chemokine ligand 8)
- DBF4 (DBF4-CDC7 kinase regulatory subunit)
- DKK1 (dickkopf Wnt signaling pathway inhibitor 1)
- DLC1 (DLC1 Rho GTPase activating protein)
- DLGAP5 (DLG associated protein 5)
- DTL (denticleless E3 ubiquitin protein ligase adapter)
- EGR1 (early growth response 1)
- EIF2S1 (eukaryotic translation initiation factor 2 subunit alpha)
- EIF4E (eukaryotic translation initiation factor 4E)
- EIF5A (eukaryotic translation initiation factor 5A)
- EPCAM (epithelial cell adhesion molecule)
- EREG (epiregulin)
- EXO1 (exonuclease 1)
- EXOSC2 (exosome component 2)
- F3 (coagulation factor III, tissue factor)
- FABP5 (fatty acid binding protein 5)
- FEN1 (flap structure-specific endonuclease 1)
- FGFR3 (fibroblast growth factor receptor 3)
- FOSL1 (FOS like 1, AP-1 transcription factor subunit)
- GBP1 (guanylate binding protein 1)
- GGH (gamma-glutamyl hydrolase)
- GINS1 (GINS complex subunit 1)
- GINS2 (GINS complex subunit 2)
- GLIPR1 (GLI pathogenesis related 1)
- GPRC5A (G protein-coupled receptor class C group 5 member A)
- HMGA2 (high mobility group AT-hook 2)
- HNRNPD (heterogeneous nuclear ribonucleoprotein D)
- HSP90AA1 (heat shock protein 90 alpha family class A member 1)
- IER2 (immediate early response 2)
- IER3 (immediate early response 3)
- IFRD2 (interferon related developmental regulator 2)
- ITGA6 (integrin subunit alpha 6)
- KIF14 (kinesin family member 14)
- KIF18B (kinesin family member 18B)
- KIF20A (kinesin family member 20A)
- LIG1 (DNA ligase 1)
- LMNB1 (lamin B1)
- MAD2L1 (mitotic arrest deficient 2 like 1)
- MALL (mal, T cell differentiation protein like)
- MCM10 (minichromosome maintenance 10 replication initiation factor)
- MCM2 (minichromosome maintenance complex component 2)
- MCM3 (minichromosome maintenance complex component 3)
- MCM4 (minichromosome maintenance complex component 4)
- MCM5 (minichromosome maintenance complex component 5)
- MCM6 (minichromosome maintenance complex component 6)
- MCM7 (minichromosome maintenance complex component 7)
- MELK (maternal embryonic leucine zipper kinase)
- MICAL2 (microtubule associated monooxygenase, calponin and LIM domain containing 2)
- MMP9 (matrix metallopeptidase 9)
- MYBL2 (MYB proto-oncogene like 2)
- MYCBP (MYC binding protein)
- NAV3 (neuron navigator 3)
- NCAPG (non-SMC condensin I complex subunit G)
- NCAPG2 (non-SMC condensin II complex subunit G2)
- NET1 (neuroepithelial cell transforming 1)
- NOP56 (NOP56 ribonucleoprotein)
- NRG1 (neuregulin 1)
- NUP98 (nucleoporin 98 and 96 precursor)
- PCLAF (PCNA clamp associated factor)
- PCNA (proliferating cell nuclear antigen)
- PFAS (phosphoribosylformylglycinamidine synthase)
- PHLDA1 (pleckstrin homology like domain family A member 1)
- PLAT (plasminogen activator, tissue type)
- PLEK2 (pleckstrin 2)
- PLK1 (polo like kinase 1)
- POLE2 (DNA polymerase epsilon 2, accessory subunit)
- POLE3 (DNA polymerase epsilon 3, accessory subunit)
- POLR1G (RNA polymerase I subunit G)
- POLR3K (RNA polymerase III subunit K)
- PRC1 (protein regulator of cytokinesis 1)
- PRPF4 (pre-mRNA splicing tri-snRNP complex factor PRPF4)
- PUS7 (pseudouridine synthase 7)
- RFC2 (replication factor C subunit 2)
- RFC3 (replication factor C subunit 3)
- RGS4 (regulator of G protein signaling 4)
- RPL37A (ribosomal protein L37a)
- RRM2 (ribonucleotide reductase regulatory subunit M2)
- SERPINE1 (serpin family E member 1)
- SHCBP1 (SHC binding and spindle associated 1)
- SLC20A1 (solute carrier family 20 member 1)
- SLIT2 (slit guidance ligand 2)
- SMAGP (small cell adhesion glycoprotein)
- SMC2 (structural maintenance of chromosomes 2)
- SNRNP25 (small nuclear ribonucleoprotein U11/U12 subunit 25)
- SNRPB (small nuclear ribonucleoprotein polypeptides B and B1)
- SNRPE (small nuclear ribonucleoprotein polypeptide E)
- SPDL1 (spindle apparatus coiled-coil protein 1)
- SPRY2 (sprouty RTK signaling antagonist 2)
- SRM (spermidine synthase)
- SRSF3 (serine and arginine rich splicing factor 3)
- SRSF7 (serine and arginine rich splicing factor 7)
- STMN1 (stathmin 1)
- SUV39H1 (SUV39H1 histone lysine methyltransferase)
- TACC3 (transforming acidic coiled-coil containing protein 3)
- TFAM (transcription factor A, mitochondrial)
- TFF3 (trefoil factor 3)
- TIPIN (TIMELESS interacting protein)
- TMPO (thymopoietin)
- TNC (tenascin C)
- TPX2 (TPX2 microtubule nucleation factor)
- TRIP13 (thyroid hormone receptor interactor 13)
- TSR1 (TSR1 ribosome maturation factor)
- TUBB4B (tubulin beta 4B class IVb)
- TXN (thioredoxin)
- TYMS (thymidylate synthetase)
- UAP1 (UDP-N-acetylglucosamine pyrophosphorylase 1)
- UBE2C (ubiquitin conjugating enzyme E2 C)
- VRK1 (VRK serine/threonine kinase 1)
- ZWINT (ZW10 interacting kinetochore protein)
